Organism: Homo sapiens
Source: BioGRID ORCS
Library: GECKO v2 (CRISPRn, knockout, Cas9)
Format: Pool, negative selection
Genes scored: 17627
Analysis: CERES
Hit criterion: Score.2 (FDR) < 0.05
Study: Aguirre AJ (2016), PMID 27260156

Hits (1751):
ATP6V0C, NOP16, BUD31, GAPDH, CCNA2, CTDP1, MYC, FBL, POLR2D, AFM, PCNA, RPL3, ASH2L, RPLP0, PRPF19, ISY1, RPS19, POLR3A, PTPMT1, RPL9, ANAPC4, CCT4, POLR3H, HNRNPU, TCP1,
HSPA8, CCT8, AFG2A, PSMB4, ALDOA, DARS1, LONP1, RPL34, PSMB5, CDC23, GEMIN5, ZFP82, IMP4, POLE2, SF1, RPL12, SF3B1, KPNB1, SMU1, UBE2I, BRF1, RPL32, MED30, RACK1, RPL13A,
SART3, CIAO2B, GTF3C1, DHX15, SF3B5, RPS11, MAD2L1, DTYMK, VPS25, POLR2C, VPS28, INTS8, CDC16, GBGT1, ALG2, NOL6, RPL38, PLK1, SFPQ, NUTF2, RFC5, HEATR1, RAD9A, IARS1, UBL5,
LSM2, TRAPPC8, WDR74, NCAPG2, CRCP, SNRPD1, RPL23, TRIR, WDR82, AK6, SNRPF, RPS18, RAN, EIF3I, CLEC18C, PSMA6, ECD, PRPF38B, EIF6, BIRC5, ISG20L2, RNPS1, LSM7, SPC24, NOP58,
RMP64, GOLGA8N, NDOR1, CENPW, DHDDS, SPATA31A7, XAB2, SF3B4, PSMA5, PSMB7, TRAPPC1, SNRNP25, CDC20, DUT, RPL24, RPL8, CDC45, EIF3D, RRM2, TRMT5, RBM39, HAUS3, PPP4C, NIFK, HINFP,
DBR1, RMP24, CHEK1, CENATAC, RRP9, EIF2B2, NELFB, CCT2, HYOU1, ARMC7, NCAPG, GMPPB, RPP38, CDC7, METTL1, DNM2, NOP2, NSMCE3, NFS1, DPAGT1, SCD, RPS20, POLR2E, POLR2K, LSM11,
RPL30, AASDHPPT, RPL37A, ERH, WDR70, CPSF2, GINS3, RSL24D1, TONSL, DDX49, CTAGE8, ABT1, GTPBP4, SMC2, COPA, TSEN54, MSTO1, SNRPC, NLE1, TUBGCP4, NAA25, DDX41, SRSF2, NPAT, PCF11,
RPL36, EIF2S1, BARD1, WDR12, DHX9, RPL18, SEC61A1, GFER, NOM1, VMA12, GOSR2, DDX10, NCBP1, PSMD8, SNRNP27, RPS24, PSMB3, ORC6, RPF2, WDR33, WDR43, TNFRSF13C, PMPCA, DHX8, RPS28,
ECT2, PSMD12, POLR1E, WDR3, MCM3AP, RPS5, RNMT, TRMT112, SNRPA1, PES1, RANGAP1, NOP10, RPL7, LIN37, PABPN1, MFAP1, HARS1, ATP6V1B2, TPX2, AGAP6, POLR2L, NUP93, MRPS21, RUVBL1, POLR3K,
NFYC, CDIN1, NRF1, NPLOC4, INTS6, PDRG1, TP53RK, MED8, RPS23, RBBP4, RPL4, HMGCS1, KIF23, EEF2, IARS2, HAUS1, FARSB, VCP, PABPC1, TBC1D3F, UFD1, PSMD14, RPS27, TAF1B, RPS10,
EIF3J, DDX20, NOP56, HSPA5, NUDT21, NAA30, SRSF7, EXOSC10, CIAO1, TICRR, BCAS2, ANAPC5, POLR1C, USPL1, COASY, RBM14, COPB2, YARS1, NIP7, DDX21, PELO, HNRNPK, DCAF13, SBNO1, RPS13,
EIF2B4, SRSF1, DET1, GRPEL1, DROSHA, CPSF3, NAA20, TINF2, SRP9, SNW1, TUBG1, TOMM22, PPP1R10, TAF8, EXOSC2, SNRPG, POLR1F, PPIL1, THAP11, FARSA, SSU72, RPA3, GTF3C4, GINS1, IPO13,
MED17, SRSF10, UBE2M, IMP3, PHB2, CMPK1, RSL1D1, U2AF1, ANAPC2, EIF3B, ARFRP1, ORC1, CDC27, NUS1, DAD1, RFC4, SMNDC1, EIF1, HYPK, PDCD2, RRAGA, FXN, SRSF3, RPL6, TBL3,
CUL2, SPDL1, NOB1, NMD3, PTMA, UTP20, AGAP5, RPL31, PSMB1, THAP1, RBM25, GNB1L, POLR3E, XRCC6, EXOSC6, DDX6, EXOSC8, ST20-MTHFS, OSGEP, LSM8, IL1B, MED21, ACTR6, PFDN6, PRPF40A,
UPF1, RPL11, PPP1R12A, RPL37, KNL1, NSMCE1, GNL2, SLC7A6OS, CDIPT, RBX1, SMC6, RFC3, PRIM1, ATP5PB, RPL26, NVL, SMC5, ACTL6A, TXNL4A, MARS2, PRPF3, PSMB2, WDR59, SS18L2, U2AF2,
TSR1, TRAIP, CENPL, RPS15A, LRR1, PRPF4, SKP1, PPP1CB, COPE, VPS13D, UTP18, VHL, TBP, PGAM1, TPI1, ERCC3, TUBB, RBBP6, UTP25, TSG101, NEDD8, FNTB, ZNF830, NOL8, PAK1IP1,
SYMPK, RABGGTB, POLR1H, DHX33, CENPM, RAD21, ATP6V1H, PSMC2, RUVBL2, ELP6, PPAN, PRMT1, POLR3B, TUT1, ENO1, NUCLEOLIN, HSCB, PHAX, INTS9, EIF2B5, GPN2, STIP1, PSMD1, HJURP, ELP2,
SMARCA5, SRP54, CHORDC1, METTL14, THOC3, CDT1, PCID2, SARS1, ROMO1, RPL27, DDX27, PRPF8, YY1, PRPF6, STT3A, PUF60, NUP85, MED4, WDR46, DDX42, GLE1, ELOB, RPP14, HSPE1-MOB4, CDK2,
RPP21, EXOSC1, WDHD1, CWF19L2, GPS1, MCM5, BUB3, ELP5, CHMP2A, PSMG4, PPWD1, HNRNPL, MCM6, YBX1, PWP2, SNRNP35, POLR2I, ACTR3, AURKA, SNAPC2, RPL13, NAA50, PSTK, GPN3, TMA16,
GUK1, RRP36, PSMA7, CHMP6, HNRNPC, DDX56, UTP3, RPS25, RPS29, SYS1, WDR1, COG3, MRPL18, CDCA8, RRM1, TXN, MED11, COPS4, RPS16, RRP15, SPC25, NSF, DHPS, NUP35, TUBGCP3,
CPSF4, SNF8, DNAJA3, BANF1, TBCC, MZT1, RPS8, TRAPPC3, RPS21, SPOUT1, POLD2, RCC1, RTCB, RPL15, CTU1, RRP1, SUDS3, BORA, NUP155, PSMD7, SACM1L, GTF2A2, BDP1, SRRT, RPL27A,
CHMP7, PSMC4, CDK9, TRAPPC4, STX18, RAE1, PCDHGA4, CTCF, SRSF11, TRAPPC11, E4F1, CHAF1B, REV3L, ATP2A2, KTI12, RIOK1, UBA2, SNRPD3, MED19, SSRP1, DOLK, SUPT6H, WDR55, SKA1, PRELID3B,
CDK12, LARS1, RAD51, XRN1, URB1, ACTG1, DHX38, MED9, SOD2, EXOSC3, SRPRA, CSTF3, SMC4, ATP5ME, POLR1B, SEC61B, PMPCB, EFL1, PSMD3, KARS1, ATP5F1B, PHB1, GINS4, DDB1, KANSL2,
HAUS4, FDX2, WDR4, VRK1, MTOR, DDX52, BRD4, SENP6, RPL19, YKT6, RNF4, EIF2B3, SPCS3, MIS12, EXOSC7, PHF12, EIF5, MRPL53, DPH3, GNL3, TRIAP1, RPA1, NHLRC2, ARL2, WDR77,
CENPE, IPO9, FERMT2, CDAN1, POP5, UQCRC1, SEM1, RPA2, RBBP5, DONSON, POLR2F, ARPC3, DDX59, POP7, EIF3K, MAK16, KAT8, MRPL39, POTEG, MCM4, NAE1, ATL2, H3-3B, EXOC7, UBE2N,
NUFIP1, PFDN2, DIS3, CEP97, DCTN5, HNRNPM, UBA5, CWC25, COMMD3, RPL14, LETM1, NIPBL, TOP2A, EIF2B1, FDPS, SON, CCDC59, GRWD1, COPS6, NCAPD3, JMJD6, TIMM10, TIMM23, ARPC4, NSMCE2,
MDM2, COG1, NUP54, CSTF1, ACO2, SNRNP40, PAPOLA, SNUPN, DBF4, NOP14, HID1, PPIH, SOX10, PTPN23, MRPL40, PSMC3, VMP1, POLD3, PSMA3, COPS3, VMA22, ABCE1, PRPF38A, DNLZ, SMN2,
SAP30BP, GTF3C6, VPS33A, EIF4A3, DIDO1, DHFR, MED26, HECTD1, USP39, EWSR1, RPL35, ATP6V1G1, ILK, SHQ1, PPP1R8, USP5, GAR1, PFDN5, NMT1, SF3A3, GTF3C3, EP400, PCBP1, DIMT1, SNRPB,
NUP160, ZNF84, COPS8, RTF1, UBR4, NRDE2, MRPL57, MED20, RPL23A, SLC39A7, GGPS1, EIF3A, NCAPH, COG4, KRR1, RPL7A, SRRM2, NUBP1, RPS3, RPL35A, CMTR1, MLX, HSPA9, ZPR1, TUBA1B,
USP7, POLD1, MIS18A, DHX36, H4C15, MCM7, SRSF6, UBA52, SUPV3L1, LSM4, POLR2B, PRPF39, SMC3, SGF29, MCM2, RPLP1, DDX24, SYVN1, XPO5, MED10, DYNC1I2, RBM14-RBM4, ANAPC10, SASS6, WDR18,
AHCY, LINC03124, IK, EBNA1BP2, RPAP2, CIAO3, SLC39A10, RPN1, MMS22L, WEE1, PTPN11, EIF5B, TNPO3, HTRA2, CUL1, SRP19, RBM42, DTL, PSMA4, ZNF574, PSMC6, RRS1, PEDS1, INCENP, LARS2,
SNIP1, TTF1, ATR, DYRK1A, GSPT1, HDAC3, VARS1, EIF4E, CCND1, TAMM41, DCTN3, ZCCHC9, OR4F16, STRAP, TCOF1, ISCA2, TEDC2, PSMD2, PPIL2, POLRMT, PIGW, TIMM29, UTP4, RPS26, ETF1,
RPLP2, PYROXD1, TMEM258, XRCC5, CWC22, VPS4A, GARS1, REX1BD, SMARCD1, XRCC2, NDUFB10, CARS1, EEF1B2, DNAAF10, KIRREL2, GTF2B, TOMM20, MED7, CKAP5, EXOSC5, GTF2H3, MAX, DDX47, IST1, CHMP4B,
TADA3, RNGTT, HAPSTR1, PTTG1, CDC123, RPS7, RPN2, LTV1, EXOC8, ZMAT5, EIF3H, PSMG3, NDC80, TBCD, CEBPZ, INTS3, TUBB4B, ACTR2, YARS2, SPRTN, CDC5L, ELOA3BP, NUP153, HMGA1, WRAP53,
ANAPC11, IDI1, TEFM, ARCN1, RPTOR, HUS1, RABGGTA, RBM17, QARS1, CPSF6, RPL29, ELP1, POLR2H, VPS29, ELL, SF3B2, DR1, FASN, E2F3, PNO1, SNU13, KIF11, H2AZ1, YJU2, SOD1,
BUB1B, CABIN1, DYNC1H1, SRCAP, POLR2J, CCT5, CENPN, SUPT16H, PTK2, H2AC13, MED29, USP36, PIM3, PGS1, UBA3, CTU2, H4C11, RPS15, BET1, MTREX, SNAP23, RIF1, MRPS24, MOCS3, TAF1C,
MED1, MAP3K7, TEDC1, AGO1, TSEN34, AARS1, ATP5F1A, PIGS, BCLAF1, PCDHA1, CSE1L, DMAP1, MRPL38, CENPH, CTNNBL1, SRP72, NUDT16L1, RPF1, DDX46, HSPE1, WASF2, SUMO2, SCAP, NXF1, NGDN,
ACTR10, INTS13, NOL12, ORC5, PFN1, MRPL21, TPT1, OR4F4, GTF3A, MRPS11, RPRD1B, PPP2R1A, EIF3F, GTF3C5, DNTTIP2, POLR3C, ATP5MF-PTCD1, TPR, DDX18, GET3, EIF2S2, PDCD11, HSPA14, CHERP, TUBE1,
DDX5, UTP15, EEFSEC, NAF1, PRPF31, AFG3L2, ELMO2, PMVK, SNRNP200, WDR75, SOHLH2, SDAD1, CCT3, PA2G4, PSMC5, SEC61G, SKA3, KIN, RBM18, MTG1, ATP6V0D1, ZBTB17, FEN1, SETD1A, TRIP13,
MED31, TSEN2, RNASEK, SLC25A3, TAF5, MRPL42, MRPL12, NEDD1, CEP57, RPS3A, MASTL, INTS2, ICE1, RAD51B, MNT, RAD50, RPL18A, ESPL1, SF3B6, MRPL34, ATP13A1, SEH1L, CDK1, NFYB, COQ4,
OSBP, STPG3, MED27, OIP5, POLE3, BRF2, POLE4, VPS72, CARD14, NUF2, GABPA, MAU2, ARPC2, NPIPA5, AATF, ALG11, MAT2A, CEP192, CCNH, METTL16, RPS12, NUP205, LAMTOR3, ARGLU1, MDC1,
HNRNPH1, ELP3, NUMA1, YPEL5, WBP11, SP1, UROD, MARS1, RARS2, TTI2, MRPS18C, GPX4, NUP62, HEATR3, SGO1, EXOSC9, MEPCE, CFAP298, GPATCH4, ASF1B, ZNF665, GFM1, H3C14, SIN3A, NCBP2,
TSR3, SGMS1, UBE2C, SART1, NAA15, EXOSC4, SNRNP70, SMG7, ZBTB35, ADAMTSL4, DYNLL1, ELAC2, PTRH2, PSMD4, TRNT1, HNRNPF, KRTAP9-2, FTSJ3, MED15, CCDC86, YEATS4, AIRIM, MED6, DSN1, DDX55,
HEMK2, AFG2B, NHP2, NAA38, CCT6A, MRPS23, MCM3, UQCRQ, LRRC2, GINS2, ZEB2, MRPS12, HSP90B1, TIMM17A, RMI1, SDE2, COPB1, HAUS8, SRFBP1, SEL1L, TEX10, POLR2J3, RAD18, NUP133, MRPS6,
PPP1R15B, MRPS30, EIF5A, NOC4L, FAM124B, TSLIG1, LTO1, WNT2B, CACTIN, ANKRD52, MESD, AP2S1, PRC1, MGAT2, UBE2J1, MRPL10, TICAM2, FCF1, METAP2, RHEB, DLD, EMC1, BCL2, PDCL3, MRPL44,
CENPK, MDN1, DOCK7, HMGB1, ATP6V1C1, U2SURP, TAF7, NDUFS5, H3C13, PPP4R2, DENR, CARS2, MRPL47, DCPS, RPL7L1, SFSWAP, CEP152, TFAM, MYBBP1A, SHLD2, KANSL1, NOL10, MED28, CENPC, H2AC20,
TRIM6-TRIM34, ZNHIT2, THOC7, NDC1, UFM1, BRI3, PNKP, ALG1, METTL2B, COPS2, RBM8A, LRRC59, RPL10A, CRNKL1, RPS9, COA7, PSMA1, EPX, CRKL, PLEKHG2, KMT5B, VEZT, CCNC, CFAP20, SUPT4H1,
ANKLE2, CLCNKA, RPAIN, STRIP1, LPO, HAUS5, PUSL1, MIOS, TTC27, LIG4, POLE, LIN52, CAPZB, EIF3M, ESS2, STYX, RAB37, DCTN2, IDH3A, SRP14, ARHGAP11A, FUS, DAP3, RBM27, ATP6V1A,
BANP, LIN54, TLN1, SSB, FURIN, RPS19BP1, GEMIN2, MAPK1, FNBP4, TBCA, TANGO6, KMT2B, SRRM1, TMED2, SEMA6B, KRTAP10-6, SLC25A19, ARIH1, KAT5, KANSL3, TELO2, SREK1, NPM1, DNAJC8, NUTM2A,
EIF4G2, ATP5PO, NSA2, MRPL23, DNAJB6, TRMT61A, MTRNR2L1, LAMTOR2, RHOA, HMGCR, CEP85, COX7A2, LENG8, PMM2, TAF12, FGFR1OP2, KIF14, THOC5, VPS54, DIRAS3, CSNK2B, FTL, ELP4, EIF4A1, CCDC121,
FPGS, NARS2, COQ2, INTS15, ELOC, ZNHIT6, GTF2E2, MED22, NDUFAF1, NOL11, NDUFA13, ATP6V0B, COG2, SNAPC4, DNAJB13, C17orf58, PAM16, NDUFAF3, HS6ST1, SNAPC3, TRAF2, SAP18, H2AC12, SMIM13, ZNF407,
SDHC, TARS1, ATXN7L3, MAD2L2, THOC1, VAT1, DHX16, SH2B1, CHTF8, WARS2, DUSP4, LAMTOR5, RPL36AL, BLM, NARS1, NUBP2, TOMM40, SEC62, PTPA, NELFCD, NELFA, MTG2, RPL17, KRTAP19-7, MCL1,
STIL, VARS2, WDR25, AURKB, MARCHF5, NDUFAB1, NUDT17, USP37, KDM8, BMS1, LSM3, ATP5MG, PCGF1, ABTB3, SMARCD2, SEC13, MRPS34, ACSL3, POLR1D, IL1R2, PCYT1A, CDC37, PISD, CLPB, GJB2,
TFAP2A, VPS51, PREB, ACTR1A, POLR2G, NR2C2AP, FSAF1, H2BC12, TAF1A, MRPL36, EEF1G, GTF2H2C, STN1, AGPAT2, NFE2L2, RNF146, ALG14, PSMA2, KAT7, EMC6, PPIL4, RBM5, GRB2, HSPD1, PLEKHJ1,
EHMT1, TFRC, NDUFS8, LUC7L3, BCAS3, NAPA, GEMIN4, MRTO4, EIF1AD, PPP4R3A, PRAMEF14, OXCT2, PPRC1, DNAJB12, PPP6C, PITRM1, RPUSD4, MRGBP, ZNG1E, ITGAV, DGCR8, MTHFD2L, LCN12, TCFL5, RIOK2,
MRPS31, LRRC55, MAGOH, APRT, SLC3A2, COG8, THAP12, MPV17L2, ALYREF, CNPY2, BYSL, BORCS8, CSK, ZSWIM8, TAF2, GEMIN6, MRPL9, ERCC8, TNRC6C, PPP2CA, MALSU1, BRAT1, ADAT3, TARDBP, ADO,
NPY4R, DRAP1, TRMT6, PTP4A1, C19orf53, TIMM50, SNRPE, LIAS, HOXD10, STX4, CCNL2, ELOF1, NOL9, EIF4G1, OGFR, YEATS2, MRPL54, SUCLG1, TLCD1, MRPS7, RPS14, MED23, CLK2, CNOT2, ZNF217,
TRIO, TAF10, PRDX2, DDX19B, MRPL17, SKA2, USP17L5, H2AC7, HSP90AB1, PHF20, RPL5, TAF1D, DNAJA1, ACACA, SPG21, CCSER1, STX5, VPS26C, STARD4, PLA2G1B, DUSP12, DDI2, PHF5A, RTKN2, PKMYT1,
CIT, OR8I2, MTRR, KDM2A, FBXO5, VPS35, BAG3, WARS1, TAF3, PKM, CASR, YME1L1, DPY30, SMCO2, NDUFAF5, CCDC12, ISCU, IPO5, RAB43, COX6C, DOLPP1, RND2, SCNM1, BRCA1, ATP5PD,
NR4A3, CABP2, SSNA1, KRAS, ZNF778, TAF13, CERS1, SF3B3, CLP1, LITAF, RCL1, RNF144B, DNM1L, TCEA2, MRPS16, UBE2K, ANAPC15, ZNF622, COG5, STT3B, USB1, WDR26, PIK3CB, USP17L13, RRP7A,
DNAJC11, CDK11A, SLC2A13, TUBD1, RICTOR, P2RX7, RNASE9, SBDS, PSMD11, C11orf58, USH1G, C4A, TULP4, ADPRS, LINS1, KCTD15, YJU2B, CDK4, MRPS18B, SMG6, IRS2, CINP, MYBL2, CACNG4, CDCA5,
MCM10, H3C3, PPP1R2, TTC14, HASPIN, ALG6, HIKESHI, MIMS1, LSM10, AGAP9, GLRX3, DYNLRB1, SRM, THG1L, MIB2, EFNA3, NOP9, ERLIN1, PPM1G, RPGRIP1, TRIM47, AP2M1, WDR24, OR11H4, COPG1,
SP3, ERG28, AK4, FOXC1, CCDC117, POTEF, NUP107, UFSP2, EAPP, ATP5F1D, LGALS9B, NOC2L, MMD, SLC25A28, ARID5B, ZNF705G, NR2C2, NCAPH2, BLTP2, HAUS2, DOT1L, POMGNT1, SCFD1, ASNS, METTL5,
CDC73, ABCF1, WDR83, PCDHA8, PSMD6, MRPS2, PMF1, TSPAN11, PIK3C3, SAP130, SKIC8, PPP1R35, RPL28, VPS26A, METTL3, RASSF3, YTHDF2, CHAF1A, ST20, DPH6, LENG1, DARS2, UBE2G2, FNBP1, RIOK3,
MARK3, TRAPPC12, DNAJC17, UNC119, FAAP100, GGA3, SINHCAF, VCPKMT, ARHGDIA, YBEY, WASHC2C, ATF4, LOC7795, TIMP2, GTF2A1, VCL, TUBGCP5, KCNRG, PKN2, VPS45, MRPS25, PIAS1, SLC25A24, GUF1, DDX39B,
AKIRIN2, ESF1, PIK3R2, SPRR2B, BTAF1, TSLIG3B, UBTF, RFC1, TRA2B, TTC9C, SP2, PRELID1, BSG, USP14, HOXC9, RUMY1, TMEM151A, ADAMTS7, PGK2, TAF5L, ATAD3A, HSF5, TEN1, PRMT5, NUBPL,
COA5, RANBP1, TIMMDC1, TSLIG2, RTRAF, UBE3D, SNAPC5, TMEM53, OR4D11, CCNK, RAB19, CYBRD1, ZFR, CBX4, ZNF644, ZZZ3, INHBE, SAFB2, NSUN4, ITPR2, AMD1, ERBB4, CUEDC1, CLASRP, H3C2,
RAB2B, FAM174C, MNAT1, TLE2, VWA1, DICER1, ABCA5, PTPRM, RIC8A, SIRT4, ARSA, KLF16, CRBN, MYO1E, PRDX1, MFN2, EXOC3, SNRPD2, LSM5, TMEM94, HSPA1A, YIPF5, PSMC1, PPM1D, CCDC62,
FARS2, RBM22, NAPG, KIF18A, GAL3ST4, FUT8, CALM3, RFWD3, POT1, SYT14, DCTN4, CCDC169, POMP, NOP53, PARD6G, CA5A, MYLIP, UBE2G1, STOML2, SYNCRIP, JTB, EIF3G, CSNK2A1, ACTB, PSMB10,
IMMT, PSMG1, ENAM, HRC, FAR2, H1-10, IRS1, MIGA2, SDHD, RAB1B, LCE1A, PRPF18, SAMD4B, HELZ, TOP1MT, PLGLB1, CHCHD4, MYO1F, HOXD13, FDX1, GPATCH8, IGFBPL1, DNAJA2, AP3B1, SCAF4,
CYFIP1

Screen: Cell-essential genes in MeWo
The 33 cell line GeCKOv2 dataset from PMID:27260156 was re-analysed using the CERES method in PMID:29083409 and this CERES dataset was loaded into ORCS. To identify gene hits at an FDR < 0.05, ORCS estimated FDRs for the CERES GeCKOv2 dataset using customized gold-standard positive and negative sets of genes. The custom positive set included genes essential in at least 90% of cell lines in both the CERES Avana dataset (PMID:29083409) and the 10 cell lines included in Bertomeu et al. (PMID:29038160). The custom negative set included genes essential in zero cell lines from one of the two datasets and in <=10% of the other dataset. Genes scoring among the top 1,500 in >10% and at least two cell lines in either of the following three studies were further filtered from the negative set: PMID:27260156, PMID:27760321, PMID:28162770.
Cells: MeWo (Melanoma Cell Line)
Setup: Timecourse, 21 Days
Phenotype: cell proliferation
